# Transdifferentiation Resistance Castration-Resistant Prostate GSE92721 4

Organism: Mus musculus
Source: Enrichr library RNAseq Automatic GEO Signatures Mouse
Set type: genes differentially expressed between conditions of a GEO RNA-seq study

Up-regulated or higher (250):
A630023A22Rik AA986860 Abca1 Acer3 Acp5 Adam17 Adam8 Adamts1 Adcy8 Afdn Ahnak AIM1 Aldh1a3 Alpk1 Als2cl Anxa1 Anxa3 Anxa8 Apobr Por Arhgap27 Arhgef2 Arl4c Arpc1b Atp10b
Atrn Bace2 Bak1 Barx2 Bcl3 Bhlhe40 Bsg Bzw2 Casp12 Cbr2 Ccdc34 Cd14 Cd200r3 Cd276 Cd44 Cdc50b Cdh1 Celsr1 Cemip2 Cerk Chd7 Ckmt1 Cldn7 Cmip Cnot6
Cp Csf1 Csf1r Csnk1e Ctnnb1 Ctsh Ctss Cttnbp2nl Cx3cl1 Cxadr Cxcl16 Cyfip1 Cyp2f2 Dag1 Dapp1 Dennd4c Dhrs3 Diaph1 Dnaaf9 Dock8 Dram2 Dtx3l Efnb1 Efnb2 Egfr
Lbp Elf3 Elf4 Eml4 Enc1 Epha2 Ephb3 Ermp1 Ets1 Etv3 Fam107b Fes Fmnl3 Fosl2 Fxyd3 Gabrp Gch1 Gm38303 Gm38356 Gpr137b Gprc5a Gpx2 Gsdmc2 Gsdmc3 Gsr
Hes1 Icam1 Ifitm2 Ikzf2 Il10rb Inhbb Inpp5d Iqgap1 Irf1 Irf2bp2 Itgb2 Junb Kif3b Klf10 Klf3 Klf5 Krt15 Krt4 Lad1 Lama5 Laptm5 Lasp1 Lfng Lgals3 Lgmn
Lgr4 Lipa Lmnb1 Lrp4 Lrrfip1 Lrtm2 Ltbp2 Ly6a Ly6e Lyst M6pr Macc1 Mal2 Marcksl1 Mdfic Mgat3 Mgat5 Mlkl Mmp14 Morc3 Mpeg1 Mtss1 Myo1e Myo6 Myo9b
Naip2 Naip5 Nbeal2 Nectin4 Nedd9 Nek6 Nfkb2 Npepps Nt5c2 Nupr1 Pam Parm1 Parp14 Pde7a Pdxk Per2 Pgam1-ps2 Pkm Plat Plcg2 Pld2 Plec Plek Plekhb2 Plekhg1
Plxna1 Plxnb2 Pmepa1 Pon3 Prag1 Prmt2ip Pstpip1 Ptgfrn Rab27a Rab32 Rac3 Rapgef5 Rasa2 Rel Relb Rhbdf2 Rhbdl2 Rin3 Rnf150 S100a11 S100a14 Sat1 Sdc1 Sdcbp2 Selplg
Sema3f Sgpl1 Sh3pxd2b Sh3rf1 Shisa5 Sik1 Slc11a1 Gda Slc25a24 Slc39a1 Slc40a1 Slc60a1 Xdh Sp110 Sp140l2 Specc1 Spi1 Sppl2a Stat3 Steap4 Synpo Tacstd2 Tanc1 Tbl1xr1 Tet2
Tgfbr2 Tgif1 Tjp3 Tlr2 Tlr5 Tmem131 Tmem176a Tmem63a Tnfrsf1b Tnfsf10 Trim56 Ttc22 Ttyh3 Tut4 Txnrd1 Ugt2b34 Vill Vsig10 Vtcn1 Vwa5a Wfdc2 Zfand5 Zfp36l1 Zfp36l2 Znrf1

Down-regulated or lower (250):
Slc25a28, Jtb, Srm, Yif1a, Stat5a, Iscu, Cacfd1, Clpp, Get4, Dbt, Mrgpra6, Sars1, Tns1, Nsmce3, Tmed4, Slc25a12, Sod1, Cnpy2, Ccdc149, Cdk5rap3, Preb, Mmut, Sfxn2, Gcat, Rabac1,
Gsdma, Slc39a7, Trabd, Gm18348, Ica1, Ormdl3, Rcn1, Hint1, Svip, Serf2, Zfp488, Sec61b, Dpagt1, Psen2, Angel1, Napa, Ilk, Sugp1, Srp9, Agpat1, Mien1, Tgm4, Tspyl2, Ddrgk1, Rpl9-ps7,
Fbxo21, Paip2b, Retsat, Gm12872, Aldh6a1, Zdhhc3, Ndufa1, Atf4, Ndufb11, Tcta, Lars1, Mcee, Tmem214, Zfp697, Abcb6, Ankrd24, Ufl1, Guk1, L2hgdh, Ndufa2, Ern1, Uqcrq, Nudt22, Aldh18a1, Ppp3ca,
Phgdh, Slc9a2, Gm44973, Rab3d, Mydgf, Larp1b, Tesk2, Srp68, Gcdh, Gata3, Selenos, Zcchc17, Asns, Prodh, 9530002B09Rik, Mthfd2, Tm2d2, Tlcd1, Lamtor2, Hagh, Gars1, Rnf149, Wars1, Mrpl54, Arhgap8,
Il11ra1, Bcat2, Fcgbpl1, Eef2k, Slc25a29, Smad9, Srek1, Nxpe3, H2az1, Ift20, Arl3, Atg13, Pmm2, Tbx3, Aldh2, Acadsb, Gm45038, Yipf2, Ncdn, Bckdk, Edf1, Plpp5, Bcas3, Gm12876, Dixdc1,
Gnmt, Klf15, Pde8b, Rnf5, Sh3glb2, Bckdha, Tfdp2, Tmem258, Rogdi, Atp5mf, Spag7, Gpt2, Gata3un, Crip2, Gle1, Rpl10-ps3, Rpl41, Gmppb, Polr3g, Mdh1, Uba5, Pim3, Axin2, Mccc2, Slc7a8,
Arl6ip4, Macrod1, Ndufa7, Tpd52l1, Gramd1a, Ss18l2, Insig1, Aldh7a1, H13, Col4a6, Edem2, Selenof, Kyat3, Fkbp2, Spcs2, Cth, Srpra, Tmem160, Pecr, Gmppa, Gatd3a, Suox, Acrv1, Ogfod2, Cox4i1,
Gm27218, Yars1, Gm1110, Ntmt1, Ccdc167, Irs4, Atp13a2, Ehhadh, Eaf2, Rexo2, Dpm3, Camsap3, Pex11g, Itpk1, Jmjd8, Pck2, C1s2, Uqcr11, Arfgap3, Mt2, Slc7a1, Cox7c, Eif2b4, Tspyl4, Slc22a1,
Gm10177, Cux2, Mrps18a, 2210409E12Rik, Tmbim4, Mt1, Pycr1, Cope, Pfkfb4, Rffl, Pcca, Pycr2, Atp6v1c2, Pfkm, Acad8, Bend5, Psat1, Mcfd2, Bmp7, Phyh, Fam169a, Slc7a5, Prdx6, Elobl, Gstm2,
Gata3os, Dad1, Coq9, Tpm2, Dohh, Polr2j, Gm11894, Grk1, Sec61g, Gga2, Krtcap2, Gstz1, Timm17b, Dgcr6, Man1a, Fmc1, Rab3a, Phf19, Stx5a, Sgms2, Tmem97, Mars1, Ndufb9, Gm17131, Uqcrh

Study: GSE92721
